# diltiazem

Organism: Homo sapiens
Source: DSigDB
Evidence: expression signature from Connectivity Map microarrays

Down in HL60 cells (7):
KCTD12, ADAM9, SERP1, ACTR2, RAD23B, GCSH, CSGALNACT2

Down in PC3 cells (363):
IGFBP6, FARS2, SKAP2, PHB1, DHX9, GDI2, UBE2G2, H4C4, UBR5, CD59, PRP4K, STX10, TAF12, GPS1, HNRNPC, NAV3, TFCP2, AP3B1, CHM, POLR1C, FARSA, CNOT8, MIR4691, TIMM23, DCUN1D4,
MIR4738, PLAU, RPL11, EIF4A1, DDT, PEG10, PTPRF, ALDH3A2, LOC100505991, XPNPEP1, MAPK14, MED6, SERPINE1, GLRX3, GLOD4, NDRG3, SS18, NBPF10, MCM7, DDOST, CNPY2, CDC6, NEK2, NDUFS8, KRIT1,
GINS4, CNOT7, YWHAH, LSM2, KRT19, SMARCA4, PRNP, VDAC3, USP10, LSM4, H2AC19, PGD, RNF115, ATP6V1A, ILF2, HMOX1, ERG28, DDX3X, PQBP1, NBPF7P, YWHAE, MORC4, FEN1, IFITM3, PSMC3,
PSEN1, MAGOH, SELENOT, CRIP2, TMCO1, EXOSC2, SPOP, NDUFA13, TSPAN1, KLHDC10, CLPTM1, SCAMP1, PI3, HSPB1, WDR74, TTF1, NRP1, DNAJB6, TFDP1, DBI, AP1S1, H4C2, CANX, COMMD10, H4C11,
UPK3BL1, GANAB, AKAP8L, SPAG9, SNORD14D, B2M, PREP, GLRX, UBE2N, SLC25A14, TRMT2B, H4C3, NBPF12, CYB5B, PSAT1, ILF3, H4C5, GMPR2, RAB2A, TSN, RANGAP1, SLC25A11, PPP2CA, EIF5A, CASK,
H4C13, RBX1, ZNHIT1, POLR2J3, POLR2J4, ACLY, CLDN4, PEBP1, DHFR, TSPAN4, TPM1, BIRC5, ABT1, AK2, AGA, H4C16, COPE, HSP90AB1, NBPF15, LDLR, MPDU1, MSH6, PIP5K1A, NIPSNAP1, DNASE2,
LINC00273, TMED2, TAGLN2, CALU, SEC23A, PRPF4, CSTF1, DUSP5, ARF5, H3-3B, NBPF9, FLAD1, GLUL, GJC1, PSMB5, SNU13, RPS6, POLR2E, H4C8, SHMT2, XPO7, RIT1, ARF6, TXN2, MT1X,
JPT1, ANKLE2, SNHG17, H4C1, MCM4, ATXN7L3B, MEX3D, HOXB13, CCN1, UBE4B, TIMM23B, THBS1, AKR7A2, RABAC1, SRC, SNORD14C, TIMM17A, ATG5, COPA, SNORA48, TIMM44, MAP3K7, GNS, UBE2L3, MAP7D1,
ENO1, SRGN, GNL3L, IMP3, SLC29A1, HSDL2, PPIF, PFDN5, NEDD8, CDCA3, HMGA1, MBTPS2, NXT2, TMEM230, TXNIP, POLR3K, H4C6, TUSC2, ELOVL1, NBPF14, LSM7, CMAS, TRAM1, OAZ2, CD9,
DNPH1, EMP3, FH, BUB1, H2AC18, ARF1, MEAF6, DYNLRB1, CHURC1-FNTB, NOTCH2, PDIA3, PSAP, CD44, SLC23A2, SEC23IP, NCF2, SIVA1, NDUFS3, KLF6, YWHAZ, CCNE2, NBPF8, SQLE, H4C15, DIMT1,
APLP2, SPTLC1, PGRMC1, LAMP1, UQCRC2, H3-3A, POLR2J, LIMD1, TTC19, VDAC1, EIF2S3, NOSIP, ATM, RFC5, EXOSC4, SMARCC1, CLIC4, TRAPPC2L, TRRAP, PHLDA1, NFYB, POLR2J2, SF3B5, EXOC5, ARFGEF1,
ACTR5, MRPS18B, CHD1L, H4C12, CDK2, TBCB, H4C9, CARHSP1, PALM2AKAP2, OAZ1, TTPAL, SENP2, FNTB, YIPF5, ATP5MC3, BMAL2, NUP62, MIR3620, GATD3, COMMD4, FKBP1A, G0S2, EHD1, SNRNP40, RBFOX2,
AIP, DHRS2, METTL13, GLE1, ID1, TSPAN3, QRSL1, NMD3, MRPL23, MBTPS1, MRPS12, UROD, PFN1, CCDC22, RBM4B, PRPF31, H1-2, MAT2A, NOP16, MAP4K5, STIP1, LIMA1, GAPDH, BCL7B, TMEM135,
SRSF1, DBT, CUL4B, SNX2, HSPA8, TMEM208, KPNA1, TMEM156, PRKDC, GPR176, FTL, SPATS2L, SNORA67, MET, CAT, MAPK1, PAWR, ACTB, KRT8, H2BC12L, NBPF11, RNF141, SNRPC, NDUFS7, TAF9B,
PIGC, PTK2, RRM1, SMARCA2, CDKN2C, PPIE, SUMO2, H4C14, GULP1, DCTN1, SNORD10, SRSF6, OTUB1

Up in PC3 cells (48):
- CREM (cAMP responsive element modulator)
- RPLP2 (ribosomal protein lateral stalk subunit P2)
- CTH (cystathionine gamma-lyase)
- IL11 (interleukin 11)
- COL4A6 (collagen type IV alpha 6 chain)
- TFPI2 (tissue factor pathway inhibitor 2)
- CEMIP (cell migration inducing hyaluronidase 1)
- PDGFRA (platelet derived growth factor receptor alpha)
- ASCC2 (activating signal cointegrator 1 complex subunit 2)
- H3-3A (H3.3 histone A)
- CSGALNACT1 (chondroitin sulfate N-acetylgalactosaminyltransferase 1)
- EBP (EBP cholestenol delta-isomerase)
- OAS1 (2'-5'-oligoadenylate synthetase 1)
- RPL14 (ribosomal protein L14)
- GPRC5A (G protein-coupled receptor class C group 5 member A)
- CALR (calreticulin)
- PLA2G4A (phospholipase A2 group IVA)
- SMOX (spermine oxidase)
- CD24 (CD24 molecule)
- TACC2 (transforming acidic coiled-coil containing protein 2)
- CD55 (CD55 molecule (Cromer blood group))
- EPAS1 (endothelial PAS domain protein 1)
- EEF1D (eukaryotic translation elongation factor 1 delta)
- S100P (S100 calcium binding protein P)
- AKAP12 (A-kinase anchoring protein 12)
- RPS11 (ribosomal protein S11)
- ARL14 (ARF like GTPase 14)
- STC1 (stanniocalcin 1)
- RPL38 (ribosomal protein L38)
- CPN2 (carboxypeptidase N subunit 2)
- TBL1X (transducin beta like 1 X-linked)
- CEP350 (centrosomal protein 350)
- CXCL2 (C-X-C motif chemokine ligand 2)
- RPL37A (ribosomal protein L37a)
- SERPINB3 (serpin family B member 3)
- ISG20 (interferon stimulated exonuclease gene 20)
- TCF3 (transcription factor 3)
- MAP7 (microtubule associated protein 7)
- PTGES (prostaglandin E synthase)
- CALM1 (calmodulin 1)
- PTHLH (parathyroid hormone like hormone)
- FA2H (fatty acid 2-hydroxylase)
- IL33R (interleukin 33 receptor)
- RPS10 (ribosomal protein S10)
- ALDH1B1 (aldehyde dehydrogenase 1 family member B1)
- PITPNC1 (phosphatidylinositol transfer protein cytoplasmic 1)
- APLP2 (amyloid beta precursor like protein 2)
- RPL27A (ribosomal protein L27a)
